Organism: Homo sapiens
Source: Harmonizome dataset Carcinogenome Chemical Perturbation Carcinogenicity Signatures
Set type: small molecule perturbation
Association: gene-small molecule perturbation associations by differential expression of gene following small molecule perturbation
Measurement: gene expression by L1000 assay

Increased expression (322):
AMDHD2, SNX11, ADGRB1, SLC6A11, BARX2, P3H3, FGF17, TUT1, PDE6G, VPS11, LMX1B, CHRNB2, DRC4, APOBEC3F, NKG7, OXT, DHX58, NSD1, ZFPM1, INO80D, VRTN, POLL, MORN1, SIPA1, SCT,
OR10H1, PRB2, PKD2L1, ATP8B2, PRH1, FUT5, RNPEPL1, GNL1, IDUA, GPR27, MYBPC3, CD180, KLHL36, KRT3, HROB, CBX1, BLOC1S1, MNMIP1, ABCA3, KCNA10, NGB, HTR5A, SDK2, NFIX, WWC3,
PRB3, KRT75, POU2F2, EDA2R, ZNF205, AFTPH, PSPN, EBI3, SORBS1, CYP2W1, KCNG2, SOCS1, ALPG, ABCG4, CLCN7, TRPV4, PODXL2, TP53TG5, EEF1AKMT4-ECE2, HOXC8, POMT2, ADRB2, MYL5, EVA1B, ATP6V0E1,
IBSP, SEMA6B, RAB3A, REM1, TNP1, CST7, CDPF1, SLC13A4, MATN1, PLCH2, PKD1, UCMA, UPK1B, CACFD1, KYAT1, ADRA2B, RAB3IL1, OSGIN1, CPLANE2, ASCC2, INPP5J, KCTD17, SLC16A8, BIRC7, PARD6A,
SLC35F6, FAM53B, PFKFB4, ZNF671, PDCD1, ABTB2, GSTT4, DOCK2, CDH22, KIF25, SEL1L3, PAPPA, PRSS21, KCNQ4, EXOSC4, SLC22A7, PRB4, RBPJL, MPPED1, MYH13, ANKRD27, GRIP2, CLN3, HECTD3, JMJD7,
EFNA3, DUS2, DNAAF8, SLC28A1, ABO, ST6GALNAC2, PAX9, CLUH, HBQ1, RAB40C, ASB6, CACNA1B, SLC5A5, PAOX, PRDM8, KCNC3, PGLYRP1, HCN2, RPL39L, FARP1, MYL10, SLC61A1, LHX5, ZNF358, CLDN9,
HEATR6, ITFG1, ABCD1, DNMT3A, HAAO, CCNE1, MED16, UCP2, GJD2, KCNJ15, OVOL3, PSMB10, CATSPERH, PHF7, TBC1D13, CNTFR, MYH14, SAMD14, CASK, RWDD2B, HTRA2, INO80B, TMSB4Y, SQSTM1, MTA2,
TRIM25, P2RX3, NPAS1, IZUMO4, WDR4, TEC, F8A2, DKKL1, CD70, AMN, TGM5, TERF2IP, RBL2, GCDH, RFX2, PCDHB13, NDUFA3, FAH, A4GALT, TLX1, PLEKHG5, YIPF2, RPP25, CTDNEP1, EDC4,
PCDHGA9, SAP30, COA4, MPV17, CHST8, PAX7, CTSF, UNKL, MACROD1, KRI1, BORCS6, HCFC1R1, IFI30, SLC26A1, TMEM131, PTPN4, TYK2, LRRC61, GIT1, FGF6, SRPX, DEF6, POGLUT2, CACNA1A, ABHD4,
GJA3, LOC107985101, GRM1, SCTR, LTC4S, MGAT5, NCLN, SLC29A2, RPS6KA4, SRR, GRAMD1B, BCAR3, PTP4A3, ZNF821, E2F1, GFI1, ZSWIM8, FAT2, UBXN1, RNASEL, GAA, KRT85, AMHR2, SLC5A2, SSTR5,
TUBA3C, NQO1, TULP1, GPT, CDK5RAP2, LPO, LMF1, KLK14, CD79B, NDOR1, POU2AF1, CRNN, LMO1, RHCG, SKI, PLCG2, POLA2, ZNF248, HAMP, NPY4R2, CCKBR, TAAR5, HRH3, KLC3, ZNF276,
COMMD9, SLAMF1, ASIC4, NEU2, GALR2, SMG6, SAR1A, DGKQ, NLRP4, KEAP1, APOA4, PLXNA1, SLC22A6, TRAPPC2L, CHRNA2, PNMA3, GSTM2, MYO19, CEBPE, RHOD, VPS9D1, B3GAT3, PADI1, MAPT, MATN4,
GJA8, ACTL7B, LYL1, CGB8, MEGF9, KCNH4, MPIG6B, IFI35, SH3GL1, RAX, AAMDC, MTCL1, SLC38A7, TLE6, NEUROG1, SHH, TBC1D2, MYL7, CHRD, GRM4, ATP6AP1, VEGFB

Decreased expression (234):
TM9SF3, NCK1, DHRS7, ALDH1A1, S100P, LOC124907782, XPO7, PON2, CNBP, RINT1, CENPE, SRFBP1, DNAJC15, CTNNAL1, CXADR, KRT2, CDC20, FAIM, FNTA, USP3, WBP11, MAFF, ACOT9, PECR, TRIT1,
MACF1, IMPA1, HNRNPM, PSMA1, HPRT1, TDG, KIF20A, RWDD3, SARAF, GTF3C3, PUF60, COG2, ZBTB35, RAB23, PLS3, NDUFA9, DDX50, UTP6, CIAPIN1, GARS1, RIPK1, YAF2, ADSL, KPNA2, KPLCE,
CDO1, TSPAN6, THSD1, ACSL6, ZBED4, TEX10, SPRYD7, RAB5A, NOP2, ANXA5, PLIN2, RHOB, ZNF7, SLC25A13, R3HCC1L, RASSF1, DSG1, SALL1, MT1X, SLC35F2, HIGD1A, DNAJC2, PSMD10, CYCS, ILKAP,
PMM2, CLPX, COPS5, PDLIM1, TMED2, FYN, LORICRIN, GGCT, YTHDF1, CHP2, CASD1, CDK5RAP1, RPF1, LCE2B, MRPL42, GASK1B, FBLN5, ID3, KIF13B, BRD1, ITGA9, INAVA, SMIM41, RNF34, NUP42,
MTERF3, TTC13, ATP1B3, H2AJ, DZIP3, PUM3, NT5DC2, MARCHF3, DERA, JAM3, NEK2, GGPS1, GYG1, ARF6, DDX47, RTRAF, NGLY1, LACTB2, PRKAA1, RIC8B, DPYSL2, PIGH, NUP37, GTF3A, NUP62CL,
NAE1, RLF, GATC, NGRN, SINHCAF, DNAJA1, TUBB2A, LRRC47, NANOG, KIZ, ARPP19, SLC25A32, CBLL1, HSP90AA1, DYNC1LI1, MRPL15, TYRP1, MDH2, FGF9, FKBP1C, ARPC3, PUS7, NIPAL2, PTK2, PSAT1,
WDR45B, NUDC, GRAMD4, UCHL3, KRT1, SGPP1, ZFAND1, ALG5, TMSB15B, CCNB1IP1, RIOK3, ORC5, FERRY3, DCTN4, ATP5F1B, IFFO1, ST8SIA1, PHF2, GID8, PEX2, TMEM254, VSIG2, COPS7A, UBE2E1, OXR1,
MOB4, CBX3, ZNF226, GOLT1B, ZNF227, TGFBI, UFM1, CDK2AP1, SAYSD1, DMAC2L, ETF1, KXD1, LIAS, DDX52, ZNHIT6, TAGLN2, TSNAX, NID1, ATP5PB, CCT2, TTC12, MAPKAPK5, GCNT2, BIN3, LOC124907012,
YBX3, ACTR10, CLDND1, EPB41L3, RNFT1, XRCC6, HCFC2, POLR1F, SNRPB, HNRNPK, RAPGEF4, TCF21, RNF14, CERK, PLEKHA1, MTCH1, S100A10, TARBP1, KIF15, KNTC1, CSRP2, TMX2, SLC12A2, GGH, MRPS22,
TAF9B, DDA1, CCN2, ART3, DPP6, GNL3, CYP39A1, SNRPA, RAPGEF6

Gene list: CRCGN015_HEPG2_48H:E22
norethindrone 100.09 um perturbation at 48 h in HEPG2 (Carcinogenome)
